LJP009 HA1E 24H-CH5424802-10
Homo sapiens, Enrichr library LINCS L1000 Chem Pert

Set type: genes differentially expressed after treatment with a drug or compound
Resource: https://clue.io/

Up-regulated or higher (131):
OAS1, AKR1C2, SCG5, STAT1, NUDCD3, STX1A, AMDHD2, CXCL8, WARS1, GLRX, TXNRD1, BHLHE41, IFI6, HERC6, MAP4K4, AKR1C3, CCND1, IL13RA2, BST2, AMIGO2, KRT19, NT5E, SLC7A11, DHRS7, MMP7,
TEX10, GCLM, CDK17, HSPH1, TGFBR2, GDF15, TGFA, TIPARP, TNPO1, ISG15, IFI44, PHGDH, MME, A2M, SPATS2L, MTHFD2, CSTA, CP, SPRY4, RTN1, CD36, CDCP1, GAL, ASNS, DUSP6,
KYNU, STX3, BIRC3, YARS1, GARS1, GALNT6, GCLC, SLC3A2, SHC1, DDIT3, UROD, ARHGEF2, CXCL3, HMGA2, MUC16, RBM47, MMP9, TM9SF3, CHST15, HMGA1, HMOX1, CXCL1, MX1, NQO1, PHLDA1,
CLEC2B, PSAT1, HLA-DPA1, FOSL1, FCGBP, CALB1, BAD, SET, AKR1C1, PRPF4, SAT1, UPP1, NAMPT, RBCK1, PLPP3, CXCL2, CCL20, DDX3Y, AZGP1, RPS4Y1, SQSTM1, IFI27, LYN, PODXL, IFIT1,
C3, NSMAF, SELENOP, CTSL, GPATCH8, PSMB8, SHMT2, RNASE1, CSNK1A1, CNIH3, EGFR, ADORA2B, AMPD3, PMAIP1, HSPA1A, CARS1, CYP4B1, IGL, SH2B3, FRZB, L1CAM, IFI44L, EIF5, IARS1, HSPA8,
S100P, IFRD1, GNPDA1, MX2, PPP1R15A, FTH1

Down-regulated or lower (155):
OPN3, MGP, FBLN5, CHIC2, TOP2A, GSTM3, CDKN1C, GPSM2, EID1, LTBP1, STMN1, LEPR, THBS1, YWHAE, NREP, KIF20A, AQP3, COL1A1, SLC25A1, LMCD1, RABAC1, DSP, MYBL2, TPGS2, NEDD9,
CKB, EMP2, CSRP2, TP53I3, TXNIP, MYLK, SPRR1A, TPD52L1, TMEM47, SH3BGRL3, KDELR3, TNS1, DBI, TRPM4, NPR3, TM7SF2, AP3S1, INHBA, OIP5, YPEL1, ID4, DNM1, CTNNAL1, CA12, COL4A5,
NRGN, CCN2, COL11A1, KDM4B, LOX, SLC24A3, TMSB15A, TK1, PLOD2, PBK, ARL3, FANCI, PALLD, YIPF5, PBX1, UPK1B, MN1, CCL2, DSC2, GALNT2, MYL9, FZD7, TSPAN13, FKBP11, ITGBL1,
CCND2, SLC1A1, ATP2B4, VCAN, AMFR, NFIB, RAB4A, IDH2, HOXC6, RAB11A, CD24, S100A8, VAMP1, SMAD3, FGFR3, CADM1, MAN1A1, MATN2, DHFR, TMEM45A, CDK2, SPRR1B, PTGIS, SLC2A5, ASPM,
DAPK1, PCP4, BTG2, DSC3, COL5A1, FHL1, EBP, BNIP3L, CRELD2, RPL37A, PDCD4, ALDH6A1, SEMA3C, CD58, ENO1, EFEMP1, IGSF3, CALD1, PLAGL1, PPIC, CDH11, PDZRN3, LUM, BNIP3, WNT5A,
ENC1, DCN, PXMP2, GSTA4, TPM2, HACD2, IGFBP5, CLIC3, LOXL1, TUFT1, AOPEP, DDAH2, CYP51A1, SDC2, FLRT3, TPM1, MFAP4, TCF4, SPAG4, ADA, SULF1, SERPING1, SFRP1, HMG20B, IGFBP3,
CALM3, AUTS2, HMGCS1, CALR, EPHA3
